BRD-A09828896_SKF 81297 hydrobromide_PC3_6.0_h_10.0_um
Homo sapiens, Harmonizome dataset LINCS L1000 CMAP Signatures of Differentially Expressed Genes for Small Molecules

Set type: small molecule perturbation
Association: gene-small molecule associations by differential expression of gene following small molecule perturbation
Measurement: gene expression by L1000 assay

Increased expression (28):
- EDNRA (endothelin receptor type A)
- SGK1 (serum/glucocorticoid regulated kinase 1)
- CITED2 (Cbp/p300 interacting transactivator with ED-rich tail 2)
- CRISP3 (cysteine rich secretory protein 3)
- EMX2 (empty spiracles homeobox 2)
- PDE4B (phosphodiesterase 4B)
- SST (somatostatin)
- CXCL2 (C-X-C motif chemokine ligand 2)
- PPP1R3C (protein phosphatase 1 regulatory subunit 3C)
- LBP (lipopolysaccharide binding protein)
- 1060P11.3
- C3 (complement C3)
- DIPK1A (divergent protein kinase domain 1A)
- CD24 (CD24 molecule)
- SIK1 (salt inducible kinase 1)
- MAP7 (microtubule associated protein 7)
- MFAP5 (microfibril associated protein 5)
- NNMT (nicotinamide N-methyltransferase)
- SPRY1 (sprouty RTK signaling antagonist 1)
- TPSB2 (tryptase beta 2)
- DDIT4 (DNA damage inducible transcript 4)
- ASS1 (argininosuccinate synthase 1)
- TPSAB1 (tryptase alpha/beta 1)
- SIRPA (signal regulatory protein alpha)
- SCGB2A2 (secretoglobin family 2A member 2)
- CD14 (CD14 molecule)
- AREG (amphiregulin)
- RGS2 (regulator of G protein signaling 2)

Decreased expression (16):
- ANXA5 (annexin A5)
- BAG3 (BAG cochaperone 3)
- COCH (cochlin)
- CYP1A1 (cytochrome P450 family 1 subfamily A member 1)
- DUSP14 (dual specificity phosphatase 14)
- EIF6 (eukaryotic translation initiation factor 6)
- ENPP2 (ectonucleotide pyrophosphatase/phosphodiesterase 2)
- FGF13 (fibroblast growth factor 13)
- HES1 (hes family bHLH transcription factor 1)
- NEFL (neurofilament light chain)
- PLAC8 (placenta associated 8)
- PSIP1 (PC4 and SRSF1 interacting protein 1)
- SELL (selectin L)
- SERPINE1 (serpin family E member 1)
- XK (X-linked Kx blood group antigen, Kell and VPS13A binding protein)
- XPO7 (exportin 7)
